Organism: Homo sapiens
Source: KnockTF
Method: differential expression after knockdown or knockout of a transcription factor or cofactor; direction is not given

Most changed genes, in the source's order (200):
HBB, IGFBP7, RGS2, IGLL1, OAZ2, PRDX2, TFRC, PGRMC1, LYZ, DHCR24, TMEM109, MRPL37, PPA1, TRAP1, CTSC, ALDH2, PLPP3, TIMP3, YWHAH, PMP22, LAPTM4A, VPS54, HLA-DPA1, IFNGR2, COTL1,
CTSK, ZFP36, A2M, GOLM1, CALR, FIG4, EPAS1, FSCN1, NOP16, RNF130, SSRP1, NDFIP1, AREG, TMED10, ITM2B, TMBIM1, GABARAP, HERPUD1, ADIPOR1, NOLC1, ATIC, TRIM28, CCT2, DUSP1, MLEC,
TRPT1, C12orf57, AKR1C3, FSTL1, PRNP, PPM1G, NCSTN, H2BC15, ARPC5, ZNF184, C2CD4B, SH3BGRL, CREG1, ATP6V0C, DNAJC12, MAGED2, ARHGAP22, UQCRHL, HIGD1A, ATP6V0E1, CBX3, CST3, APEX1, ARF4, HNRNPH2,
TUBG1, TPM3, SF3B2, KIAA1191, VKORC1, TMEM14C, ANXA6, PARD6A, WDFY4, NBL1, SF3B5, TFG, NSUN5, CAV1, NRDC, AP1M1, TRIP12, TXNRD1, RNF114, PDIA6, IMP3, SCD, IMPACT, DSN1, AURKAIP1,
SSR2, WDCP, SLC40A1, TUFM, SKP1, AKR1B1, CIRBP, SEC16A, MCL1, CD81, HOXA10, RPL36AL, SFT2D1, H4C5, DDX17, PLOD1, RPL36, LASP1, ILF2, SNU13, RCC2, RAC1, EBI3, SLC39A1, LTAP1,
PSMB7, IFITM3, MAF1, UCN, WDR83OS, IGFBP4, IFITM1, RTCB, ADAMTS15, TTC3, FAM86C1P, ATP6V1H, KRTAP19-7, SNX3, LRP1, MRPL13, RSRC1, COXFA4, TALDO1, MAPRE1, H3C1, CD9, QSOX1, TMEM123, PPIB,
TBCB, DNAJB1, PSMA5, MAGED1, NDUFAB1, TSC22D1, ATP6AP2, UBA1, ANAPC5, KDELR2, COX4I1, KIAA0825, TMEM59, WDR6, GLB1, CRYBB2, PCDHA7, FOXC2, ITGB1, UTS2R, EEF2, LCE1F, ZNF835, MDH1, POU3F3,
UGP2, IMMT, ARRDC5, PLOD3, WDR45B, SPARC, CD164, PRR4, DCAF12L2, BTG2, MB, BCAP31, ZNF675, PCOLCE, SRPRA, RAB3D, SPATC1L, CASC3, STOM, TIPE1, PPP2CA, DAG1, CLCN6, MANF, SNAPC5

Perturbed factor: MYB (DataSet_03_175)
